Organism: Homo sapiens
Source: Enrichr library LINCS L1000 Chem Pert
Set type: genes differentially expressed after treatment with a drug or compound
Resource: https://clue.io/

Up-regulated or higher (25):
ITCH, EP300, IFNGR1, ODR4, AKR1C2, ERGIC3, RASA1, B3GNT3, IL16, ANKRD12, TLE6, PTK2B, RAD50, EDA, CLN3, USP14, GNG5, SYNGR3, TAF1A, CD81, APOE, EI24, CCND2, RBMS1, BNC2

Down-regulated or lower (34):
AKR1C1, AMACR, ANK1, ATP2A3, ATP5MJ, BCKDK, BCL10, BCLAF1, BHLHE40, BSPRY, CCNC, CDC14A, CLDN11, COX7C, CPA2, DEGS1, DUSP7, FAM149B1, H2BC5, HES1, HNF4A, IKBKB, IL1R1, IRF5, JMJD6,
LSR, MYL9, NRIP3, OXCT1, PSME2, SESN1, STAT5B, TIMM17B, ZMIZ1

Gene set: CPC013 MCF7 24H-np-001821-10.0
